Gene list: CPC012 ASC 24H-BRD-K07403598-10.0
Species: Homo sapiens
Database: Enrichr library LINCS L1000 Chem Pert
Set type: genes differentially expressed after treatment with a drug or compound
Resource: https://clue.io/

Up-regulated or higher (57):
NPAS2 EID1 ABCA1 CLN5 TUBB6 SMARCC1 CHRDL1 PTPRF CAPG CCNE2 EDA AK2 NPAS1 NUSAP1 ARG2 CDH4 DHRS12 ITPR2 CALM1 CDH3 RBM15B AGPAT1 COPS7A ZNF287 TAF6
C5 ESR1 F3 ERG28 EHD2 TRPM3 CCL25 JUN FGF14 IRS4 CPA4 HSD17B11 ASB4 CHIC2 UBQLN2 STK10 PRKAG2 TBC1D1 CTNNAL1 ANP32A VAPB TMEM50A HSPG2 SMC1A ASRGL1
GUCY1B1 CCND2 BNC2 CASP6 TADA3 E2F2 CEP72

Down-regulated or lower (52):
ALG12, APC2, ARHGAP22, ASCL1, ATP6V1E1, BHLHE40, BID, CAPZA1, CASP1, CD68, CD8B, CUL9, DCAF7, DHRS7, DKFZP434A062, DMWD, EMX1, EPAS1, EPOR, EPS8L2, GALNT10, GHR, GRN, HAUS7, HERC6,
HNRNPL, IKBKE, KCTD12, KIF17, LHFPL6, MELK, NPM1, NTRK2, PIGF, PMS2P5, POLR1HASP, PRPF18, RETREG2, TCP11L1, WDR83OS, ZNF839, ZNF84, ZNF93, ZNHIT1, ZNRF4, ZP2, ZPBP, ZRSR2, ZSCAN12, ZSCAN16,
ZYX, ZZEF1
